Set: CPC006 SW620 6H-BRD-K53414658-10.0
Species: Homo sapiens
Database: Enrichr library LINCS L1000 Chem Pert
Set type: genes differentially expressed after treatment with a drug or compound
Resource: https://clue.io/

Up-regulated or higher (41):
ABCC5 ABI2 ADH5 ALB AMACR AQP7 ARID4B ASRGL1 ATP6V0E1 BTF3P11 CASP6 CBLL1 CCL25 CD8B CDC14B CDH3 COL4A3 CREBZF DIMT1 DOCK6 EBP ENPP1 FERMT2 GRID2 GTF2H2B
GYS1 HCCS HDC HFE IDH2 KRT31 LMF2 PIN1 PKP3 RAI14 STX1A TALDO1 TANC2 TICAM1 WIPI1 XPNPEP2

Down-regulated or lower (34):
LSM14A, YRDC, ADCK2, DNAJC1, TBC1D16, CDK7, MEAK7, PPP1CA, ATP8B4, AAGAB, RBPMS, GPR65, BRD3OS, NOP14-AS1, TM2D3, GALK2, MARS1, CACNA1I, ITIH4, CADM4, PGAM1, NUDT21, NCKAP1, HSPH1, BMP3,
BTBD7, ATP5MJ, NRF1, MELK, HEMK1, CARMIL1, ABHD2, AHNAK, KLHL21
